Organism: Homo sapiens
Source: Enrichr library LINCS L1000 Chem Pert
Set type: genes differentially expressed after treatment with a drug or compound
Resource: https://clue.io/

Up-regulated or higher (8):
BTBD7 ZNF821 ART3 BAZ2A ZNF83 FOXC2 HMBS BNIP3L

Down-regulated or lower (8):
BCAT2, BECN1, CARMIL1, DISC1, GABRR2, NOS3, OXCT1, SEC22B

Set: CPC006 HT29 6H-BRD-K71726959-122.55
